# Bithionol-333 mg/kg in Corn Oil-Rat-Liver-5d

Organism: Rattus norvegicus
Source: Enrichr library DrugMatrix
Set type: genes differentially expressed in rat or human cells and tissues after a compound
Resource: https://ntp.niehs.nih.gov/drugmatrix/

Up-regulated or higher (360):
A2m, Abhd14b, Abhd8, Abtb2, Acaa1b, Acadm, Acly, Acox2, Acsl4, Acsm2, Acss2, Adh1c, Adhfe1, Adora3, Adra1b, Agl, Akr1a1, Akr1d1, Akr7a3, Alb, Aldh3a2, Ang, Aox1, Apoa1, Apoa2,
Araf, Arg1, Arhgef19, Asic3, Tat, Atp5mc3, Atp5pb, Azgp1, Baat, Banf1, Bcas2, Bfar, Bola3, Brd2, Bri3, Bsg, C1qa, C1qbp, C1s, C20h6orf136, C5h1orf210, C5l1, C9, Ca3, Ca5a,
Ccs, Cdip1, Ces1e, CES5, Chst10, Churc1, Cideb, Clu, Cmbl, Cnpy3, Col5a1, Comtd1, Copb2, Copz1, Copz2, Cox18, Cp, Cpb2, Cpq, Creg1, Csad, Cth, Cxcl9, Cxxc5, Cyb5a,
Cyp2a2, Cyp2c11, Cyp2e1, Cyp3a23-3a1, Cyp51, Cyp7a1, Cyp8b1, Dars1, Dazap1, Dcxr, Ddc, Ddx27, Decr1, Depp1, Dhrs1, Dhtkd1, Dmac1, Dnajc3, Dpys, Dram2, Ebp, Echs1, Edf1, Ehhadh, Emc3,
Epcam, Ephx1, Erp29, Etfb, Fads1, Fads2, Fahd2a, Farsb, Fasn, Fcf1, Fgb, Fkbp1a, Fmo1, Fmo5, Fth1, G6pc1, Gadd45gip1, Gc, Ghdc, Glod5, Glyatl2, Gnmt, Grhpr, Grpel1, Gsta2,
Gstm1, Gsta3, Gstt1, Gstt3, Gtf2b, Hacl1, Hadh, Hadhb, Hcfc1r1, Hibadh, Higd2a, Hmg20b, Hoga1, Hpn, Hrg, Hsd17b2, HSD3B, Hsd3b7, Iah1, Ibsp, Icam1, Idi1, Inpp5f, Ip6k1, Ipo7, Isyna1,
Ivd, Jun, Katnbl1, Kcna2, Kcnt1, Kdelr1, Pnp, Kmo, Kmt2b, Lactb2, Lage3, Lamtor1, Lcn2, Lman1, LOC120101643, LOC302085, LOC690257, Lrp11, Lss, Macrod1, Mag, Manf, Map3k12, Masp2, Mat1a,
Mbd3, Mbl1, Me1, Mgat3, Mgst1, Micos10, Mif, Mmgt2, Mpc1, Mrpl18, Mrpl30, Mrps16, Mrps18b, Mrps25, Mrps5, Mrps9, Msmo1, Mst1, Mvd, Mvk, Ndufa3, Ndufs2, Ndufs7, Nipsnap1, Nlgn2,
Npc2, Nptxr, Nqo1, Nr1h3, Nr1h4, Nrep, Nsdhl, Nup37, Nupr1, Orm1, Otc, Pabir1, Pbld1, Pccb, Pcmtd2, Pcsk7, Pecr, Pfdn1, Pgrmc1, Pgrmc2, Pigr, Pklr, Plg, Pmvk, Pnrc1,
Pole4, Polr2i, Popdc2, Ppa1, Ppif, Ppp2r1b, Ppp4r3a, Prdx1, Proc, Prph, Psma1, Psmb10, Psmb7, Psmb9, Psmc5, Psmd12, Psmd3, Psmd4, Psme1, Psme2, Pxmp2, Pyroxd2, Rab5if, Rad23b, Ran,
Rcbtb2, Rdh7, Reep6, Retsat, Rexo2, RGD1564906, RGD1565157, Rida, Rmnd5a, Rnase4, Rnaset2, Rnd2, Rnf5, Rnls, Rpl10, Rpl29, Rpl32, Rpl39, Rps10, Rps11, Rps15, Rps17, Rps20, Rrp7a, S100b,
Sars1, Sc5d, Scp2, Sdf2l1, Sdhb, Sec22b, Selenbp1, Selenop, Sephs2, Serpina3c, Serpina3n, Serpind1, Sert1, Sft2d1, Shmt2, Slc10a1, Slc22a18, Slc25a10, Slc25a20, Slc2a2, Slc37a4, Slc44a4, Slc48a1, Slpi, Smad5,
Smim14, Snw1, Sod1, Spp2, Srm, Srsf11, Srsf5, Ssna1, Stac3, Stmp1, Suclg1, SULT1C1, Sult1e1, Tacr1, Taldo1, Tars1, Tcea3, Terf2ip, Tfg, Timm13, Timm17b, Timm21, Tmem14c, Tmem176a, Tmem205,
Tmem254, Tmem256, Tmub1, Tnf, Tpsb2, Tpt1, Trap1, Trappc1, Trappc6a, Trim28, Tsc22d1, Tsku, Tst, Tubb4b, Txn1, Ubl4a, Ufsp2, Ugdh, UGT1A6, Ugt2b15, Upb1, Uqcrh, Vkorc1, Vps25, Vps29,
Vps36, Vps51, Vrk3, Wdr83os, Wfdc2, Xylb, Ybx1, Ywhah, Zfyve21

Down-regulated or lower (240):
Abcb11, Abcc6, Abhd2, Acaa2, Acadl, Acads, Acox1, Acp2, Acsl1, Acy1, Adtrp, Ahcy, Akr1c14, Alad, Ankrd13c, Apcs, Apoa5, Apoc1, As3mt, Asgr1, Aspg, Atp5f1a, Atp5f1c, Atp6ap2, Avpr1a,
Bckdhb, Bola1, Btbd1, C17h6orf62-ps1, C18h18orf32, C2, C3, C4bpb, Ccdc47, Ccl6, Cd1d1, Cd302, Cd74, Cdc50a, Cdh1, Cdo1, Ceacam1, Cfi, Clpx, Col4a1, Comt, Cops4, Cpn1, Creld2, Ctsf,
Ctsl, Cycs, Cyp1a2, Cyp2c22, Cyp2c6, Cyp2f4, Cyp4f6, Dab2ip, Dennd6a, Derl1, Dgat2, Dio1, Dnase1l3, Uox, Dnpep, Dusp3, Dync1li2, Ece1, Echdc2, Eci3, Eef2, Ei24, Emc10, Enpep, Ephx2,
Erlin1, F10, Fabp1, Fabp7, Fbxw5, Fcgrt, Fcna, Fetub, Fndc3a, Ftcd, G0s2, G3bp2, Gbe1, Glul, Gnpnat1, Gusb, Hao2, Hmga2, Hmgn1, Hnrnpk, Hp, Hspe1, Ier2, Insig2, Itih4,
Itm2c, Itpa, Ivns1abp, Khk, Lamp2, Laptm4b, Lcat, Ldha, Ldhal1, Lipc, Lmbrd1, LOC100125365, Lrp1, Ltap1, Macroh2a1, Maob, Map2k5, Marchf6, Mdh2, Mfn2, Mgat4b, Mgmt, Mogs, Mpnd, Mrpl28,
Mrps7, Mtarc1, Mtarc2, Naxd, Ndufa5, Ndufb11, Ndufb8, Ndufv2, Nedd8, Nfe2l2, Nfib, Cbfb, Nherf1, Nit2, Nme2, Nomo1, Nt5e, Nudt4, Osbpl9, Pah, Papss2, Pck1, Pdia3, Pdia4, Pemt,
Phb2, Plbd2, Plcg1, Plrg1, Pon1, Prdx4, Prkd3, Prodh2, Psmb3, Psmg1, Pttg1ip, Rab11a, Rab29, Rack1, Rarres2, Rbis, Rbks, Rbm10, Rbm39, Rbm8a, Rbp1, Rcl1, Rex1bd, RGD1561181, RGD1565889,
Rnf10, Rpl10a, Rpl23, Rpl6, Rpp14, Rps19, Rps6, Rps8, Rpsa, RT1-Da, S100a16, Sar1b, Scarb1, Selenof, Serpina10, Serpina3m, Serping1, Slc16a1, Slc22a7, Slc38a2, Slc66a2, Slco1a1, Smpd1, Snrnp25, Snrpel1,
Snx2, Snx5, Sparc, Sptbn1, Stk10, Stt3b, Sult1a1, Sult2a1, Sumo3, Swi5, Sypl1, Tagln2, Tcp1, Tfam, Timm23, Tm9sf2, Tmed7, Tmed9, Tmem150a, Tmem183a, Tollip, Tspan12, Ttc13, Tuba1b, Txnip,
Uba2, Ube2b, Ubl3, Urah, Urod, Use1, Uso1, Vdac2, Vdac3, Vegfa, Vtn, Wbp1l, Xpo7, Zfand6, Zfp36l1
